Set: CPC003 HA1E 24H-cccp-10.0
Species: Homo sapiens
Database: Enrichr library LINCS L1000 Chem Pert
Set type: genes differentially expressed after treatment with a drug or compound
Resource: https://clue.io/

Up-regulated or higher (123):
ABCA5 ABHD6 ACSF2 ADRA1A AFF1 AKR1B1 AKR1C2 ALG12 ALX3 AMIGO2 AMMECR1 ANK2 AOX1 APEH APOC1 APOE ARHGAP25 ARID5A ARPC2 ASRGL1 ATP11B ATP1B1 BAZ2A BCL10 BMP3
BTF3P11 C2CD5 C5 CA4 CAT CCDC144A CCL25 CCP110 CD209 CDH22 CDH3 CDHR1 CGGBP1 CHMP6 CLDN7 COPS7A CPA4 CSHL1 CTBP2 CTF1 DAP DCAF10 DDX31 DKFZP434A062 DLEC1
DNMT3L DPF2 DTNA DTX3 EHD2 ERLIN1 FAM149B1 FAM234B FSCN1 GABRA6 GALR1 GDI2 GNAT3 GPD2 GRM4 GTF3C2 GUF1 GYS1 HAVCR1 HDAC6 HLA-DMA HNRNPAB HOOK2 HS3ST1 HSPH1
HTR3A IGFBP1 IGHM IL16 IL6ST INVS ITGA10 ITGA2B ITGA8 JAK1 KAZN KCNMA1 KDM4B KIAA0894 LOX MACF1 MAPRE3 MBNL1 MELK MYCBP2 NOSIP NPAS2 NR0B1 NR0B2 NREP
NRG1 OTOF PLS1 POLE2 PRPH RBM15B RNF34 RRP8 RUSF1 RUVBL1 SDHAF3 SLC27A3 SNCA SSBP2 SUB1 SYDE1 TAF6 TBC1D1 TGM2 VAV3 WASHC3 ZNF329 ZWINT

Down-regulated or lower (124):
- ACOX1 (acyl-CoA oxidase 1)
- ACTR5 (actin related protein 5)
- ADGRL4 (adhesion G protein-coupled receptor L4)
- AICDA (activation induced cytidine deaminase)
- AKR1C3 (aldo-keto reductase family 1 member C3)
- AKT1 (AKT serine/threonine kinase 1)
- ALG6 (ALG6 alpha-1,3-glucosyltransferase)
- ANGPT2 (angiopoietin 2)
- ANKRD34C (ankyrin repeat domain 34C)
- APC (APC regulator of Wnt signaling pathway)
- APC2 (APC regulator of Wnt signaling pathway 2)
- API5 (apoptosis inhibitor 5)
- APOC4 (apolipoprotein C4)
- ARID3B (AT-rich interaction domain 3B)
- ARID5B (AT-rich interaction domain 5B)
- ARMCX6 (armadillo repeat containing X-linked 6)
- ASAP3 (ArfGAP with SH3 domain, ankyrin repeat and PH domain 3)
- ASB8 (ankyrin repeat and SOCS box containing 8)
- ASGR2 (asialoglycoprotein receptor 2)
- ATF7IP (activating transcription factor 7 interacting protein)
- ATP2A3 (ATPase sarcoplasmic/endoplasmic reticulum Ca2+ transporting 3)
- ATP2C1 (ATPase secretory pathway Ca2+ transporting 1)
- BABAM2 (BRISC and BRCA1 A complex member 2)
- BATF (basic leucine zipper ATF-like transcription factor)
- BCLAF1 (BCL2 associated transcription factor 1)
- BEND5 (BEN domain containing 5)
- BIRC2 (baculoviral IAP repeat containing 2)
- BNC2 (basonuclin zinc finger protein 2)
- BTBD3 (BTB domain containing 3)
- C11orf71 (chromosome 11 open reading frame 71)
- C19orf53 (chromosome 19 open reading frame 53)
- CBFA2T2 (CBFA2/RUNX1 partner transcriptional co-repressor 2)
- CCDC59 (coiled-coil domain containing 59)
- CCDC81 (coiled-coil domain containing 81)
- CD40 (CD40 molecule)
- CD7 (CD7 molecule)
- CDC14B (cell division cycle 14B)
- CDC20 (cell division cycle 20)
- CDC42EP1 (CDC42 effector protein 1)
- CDH2 (cadherin 2)
- CDK16 (cyclin dependent kinase 16)
- CDKN2D (cyclin dependent kinase inhibitor 2D)
- CEP135 (centrosomal protein 135)
- CETN2 (centrin 2)
- CHRNA4 (cholinergic receptor nicotinic alpha 4 subunit)
- CLEC4A (C-type lectin domain family 4 member A)
- CLPX (caseinolytic mitochondrial matrix peptidase chaperone subunit X)
- CMKLR1 (chemerin chemokine-like receptor 1)
- COCH (cochlin)
- COL2A1 (collagen type II alpha 1 chain)
- COPS7B (COP9 signalosome subunit 7B)
- COPS8 (COP9 signalosome subunit 8)
- COPZ1 (coat protein complex I subunit zeta 1)
- COPZ2 (coat protein complex I subunit zeta 2)
- COX5A (cytochrome c oxidase subunit 5A)
- CREBBP (CREB binding lysine acetyltransferase)
- CREM (cAMP responsive element modulator)
- CTDP1 (CTD phosphatase 1)
- CTDSP1 (CTD small phosphatase 1)
- CTDSP2 (CTD small phosphatase 2)
- CTDSPL (CTD small phosphatase like)
- CTNND1 (catenin delta 1)
- DAXX (death domain associated protein)
- DDR1 (discoidin domain receptor tyrosine kinase 1)
- DNAH6 (dynein axonemal heavy chain 6)
- DNAJC22 (DnaJ heat shock protein family (Hsp40) member C22)
- DRD1 (dopamine receptor D1)
- DSG2 (desmoglein 2)
- DUSP22 (dual specificity phosphatase 22)
- EEF1D (eukaryotic translation elongation factor 1 delta)
- ELOC (elongin C)
- EMC8 (ER membrane protein complex subunit 8)
- ENPP1 (ectonucleotide pyrophosphatase/phosphodiesterase 1)
- EPHA3 (EPH receptor A3)
- EPS8L2 (EPS8 signaling adaptor L2)
- ESRRA (estrogen related receptor alpha)
- ETV5 (ETS variant transcription factor 5)
- GLO1 (glyoxalase I)
- GMFB (glia maturation factor beta)
- GMNN (geminin DNA replication inhibitor)
- GORASP2 (golgi reassembly stacking protein 2)
- GP9 (glycoprotein IX platelet)
- GRN (granulin precursor)
- GTF2E2 (general transcription factor IIE subunit 2)
- GTSE1 (G2 and S-phase expressed 1)
- H4C4 (H4 clustered histone 4)
- IDH1 (isocitrate dehydrogenase (NADP(+)) 1)
- IL27RA (interleukin 27 receptor subunit alpha)
- ITIH4 (inter-alpha-trypsin inhibitor heavy chain 4)
- KCND3 (potassium voltage-gated channel subfamily D member 3)
- KCTD5 (potassium channel tetramerization domain containing 5)
- KPNA1 (karyopherin subunit alpha 1)
- KRT31 (keratin 31)
- KXD1 (KxDL motif containing 1)
- MIR9-1HG (MIR9-1 host gene)
- NAXD (NAD(P)HX dehydratase)
- NFKBIE (NFKB inhibitor epsilon)
- NOTCH1 (notch receptor 1)
- NR3C1 (nuclear receptor subfamily 3 group C member 1)
- NUP133 (nucleoporin 133)
- OGFRL1 (opioid growth factor receptor like 1)
- OXCT1 (3-oxoacid CoA-transferase 1)
- POLG2 (DNA polymerase gamma 2, accessory subunit)
- POP4 (POP4 ribonuclease P/MRP subunit)
- POU3F2 (POU class 3 homeobox 2)
- PRCP (prolylcarboxypeptidase)
- PRKAR1B (protein kinase cAMP-dependent type I regulatory subunit beta)
- PXN (paxillin)
- RBPMS (RNA binding protein, mRNA processing factor)
- RECK (reversion inducing cysteine rich protein with kazal motifs)
- RGS2 (regulator of G protein signaling 2)
- RNH1 (ribonuclease/angiogenin inhibitor 1)
- SPAG7 (sperm associated antigen 7)
- STAMBP (STAM binding protein)
- SUGCT (succinyl-CoA:glutarate-CoA transferase)
- TIPARP (TCDD inducible poly(ADP-ribose) polymerase)
- TMED10 (transmembrane p24 trafficking protein 10)
- TMEM230 (transmembrane protein 230)
- TMEM97 (transmembrane protein 97)
- TSPAN3 (tetraspanin 3)
- TWF2 (twinfilin actin binding protein 2)
- ULK2 (unc-51 like autophagy activating kinase 2)
- XBP1 (X-box binding protein 1)
- YRDC (yrdC N6-threonylcarbamoyltransferase domain containing)
